Organism: Mus musculus
Source: Enrichr library RNAseq Automatic GEO Signatures Mouse
Set type: genes differentially expressed between conditions of a GEO RNA-seq study

Up-regulated or higher (250):
1810055G02Rik 2010003K11Rik Abca5 Abcb1a Abcc2 Abcc3 Abcc4 Abhd2 Abhd4 Adamtsl4 Adcy6 Adgre5 Adnp Afp Ahr Ajuba Akr1b7 Aldh3a2 Ano6 Anxa2 Anxa5 Anxa7 Apln Apoa4 App
Aprt Ar Por Arl6ip5 Arrb1 Atf3 Atp10a Atp6v0a1 Axin2 Blvrb Calml4 Ccnd1 Cd34 Cd68 Cd9 Cd93 Cdc42se1 Cds2 Ces2c Chmp4c Cln6 Col4a1 Crim1 Csprs Cstb
Ctps2 Cul7 Cyp1a2 Cyp2a5 Cyp2b10 Cyp2c29 Cyp2c39 Cyp2c54 Cyp2c55 D630045J12Rik Dab2ip Depp1 Dgkd Dhcr24 Dmpk Dnaaf9 Dsg1c Dst Dyrk3 Efhd2 Emp2 Enc1 Endod1 Entpd2 Entpd5
Ephx1 Ermp1 Esm1 Ets2 Fabp4 Fads2 Fam171a1 Fat1 Fchsd1 Fkbp1a Fndc10 Galnt10 Galnt2 Gas6 Rgs16 Glg1 Glul GM20425 Gm20458 Gm28661 Gpc3 Gpd1l Gramd1b Gsta1 Gsta2
Gstm1 Gstm2 Gstm3 Gstm4 Gstp-ps Gtpbp2 Gulo H2-Q1 H2-Q4 Hipk2 Hjurp Hspa1b Htatip2 Ifi27l2b Ifit1 Ifit3 Igf2r Igfbp1 Igsf23 Irag1 Isg15 Itpr3 Jun Mpp1 Klf6
Krt18 Krt4 Krt8 Krt8-ps Lamc1 Large1 Lcn2 Lmna Lpin2 Ly6d Maff Mafk Maoa Map4k4 Mcam Mfsd12 Mgst3 Mknk2 Mkrn2os Mmp24 Mtmr11 Mtmr9 Mvp Myadm Myo9b
Nadk Ndrg1 Nedd9 Nhlrc2 Nid1 Npdc1 Nrg1 Nxpe2 Oas1a Osbpl3 Pdgfa Pdlim7 Pgs1 Piezo1 Pik3ap1 Plekhh1 Pls1 Plscr1 Pold4 Ppara Ppl Prss8 Pstpip2 Ptpn14 Rapgef4
Rdh9 Rhob Rhoc Rnf145 Rnf43 RP23-218K15.5 Rps12 Rps26-ps1 Rsad2 S100a11 Sack1a Scamp5 Cd36 Serinc5 Serpina7 Serpinb6a Sh3pxd2b Shc2 Sidt1 Sirpa Slc11a1 Slc13a3 Slc16a7 Slc1a4 Slc22a29
Slc48a1 Slc6a8 Slc6a9 Slc7a5 Smpd3 Sntb1 Sorbs1 Xdh Sort1 Sparc Spon2 Spr-ps1 Sprr1a Sptan1 Src Srcap Srxn1 Stbd1 Susd6 Synpo Syt12 Tagln2 Tax1bp3 Tbcel Tenm3
Tgfbr2 Tlnrd1 Tmem184b Tmem43 Tmprss2 Tnfrsf12a Tnfrsf19 Tor4a Tpm1 Tpm3 Ttc39a Tuba8 Tubb5 Tubb6 Uap1l1 Ugdh Unc5b Usp18 Usp22 Vopp1 Wdr31 Wee1 Zbtb16 Zfand2a Zfp704

Down-regulated or lower (250):
Kmo, Polb, Tspan33, Rps12l1, Mup2, Slc17a2, Hectd2, Serpina1c, Rpl35a-ps4, Tedc2, Mug3-ps, Cd207, Cxcl12, Slc22a28, Bhmt, Mup-ps21, Nit2, Fgl1, Atxn1, Snap47, Bhmt1b, Ca14, Rpl35a-ps3, Ssbp1, Gm13835,
Anp32a, Mup5, Nfib, Mup13, Ca5a, Qdpr, Abat, Cyp26a1, Hal, Otc, Mtres1, Mup-ps4, Gm4956, Amdhd1, Saa1, Copz2, Dpyd, Gm12222, Mup-ps13, C8b, Mup7, Mug1, Eif3j1, Dnai1, Ahcy,
Fig4, Hsd3b5, Egr1, Nat8f1, Irf5, Sult2a8, Dct, Ttpa, Cfhr2, Slc10a1, Dio1, Mup18, Mup12, Kdf1, Serpina4-ps1, Fgg, Mccc2, Bcl7c, Acat1, Plxnc1, Lum, Btg1, Gapdhrt, Slc25a15, Ugt2b38,
Gm10053, Aadac, Pnpla5, Slc3a1, Gm29216, GM11518, Tars1, Serpina1d, Gm21286, Wfdc21, Gsdme, Aadat, Pdilt, Gm4952, Slc30a10, Saa2, Inmt, Selenbp2, Mpv17l, Mn1, Gm11512, Mup11, Hsd3b2, Apol7a, Ca3,
Mup-ps16, Cyp3a25, Cd55, Fga, Gm20708, Rpl35a-ps2, Aldh1l1, C8a, Chic1, Mup4, Cyp2u1, Uqcrh, Il1rap, Gstp1, Nfia, Camkk2, Slc22a7, Gm9843, Paics, C9, Etfrf1, Gm10243, Klkb1, Cnbp, Whamm,
Mug2, Nudt7, Tpm3-rs7, Mup17, Kcnn2, Saa4, Paqr9, Id2, Angptl3, H2-Q5, Mup-ps18, Ppm1k, Mup6, Fahd1, Timm9, Chchd7, Aspa, Mup20, Mup16, Mup-ps10, Acsm2, Chpt1, Rspo3, Ttc39c, mt-Nd3,
Rpgrip1, Miga1, Fabp1, Spp1, Elovl3, Hacl1, Ndufa5, Pyurf, Tstd1, Slco1a1, Cth, Hddc3, Gcdh, Tdo2, Sgce, Pipox, Rpl10a-ps1, AI182371, Gm10443, Ftcd, Ugt2b37, Pde9a, Gm15501, Cfhr1, Cadps2,
Rbks, Hes6, Mup8, Ugt2b5, Lifr, Nrp1, Scnn1a, Enho, Gsto1, Cyp3a13, Sox9, Mup-ps28, Cimip3, Pbld2, Cyp7b1, Rpl35a-ps6, Mup10, Abcg2, Cox7b, Raet1d, Serpina1e, Tcf7l2, Ces3b, Tcf24, Hsd11b1,
Gm9797, Orm1, Mup14, Mup21, Col27a1, Saa3, Hsd17b13, Serpina3k, Sucnr1, Cyp2j5, Gm13123, mt-Nd6, Aass, Gm11437, Gjb2, Gm12918, Baat, Pcca, Gm13340, Me3, Mdh1, Sult5a1, Nars2, Tmed2b, Pigr,
Fgb, Pdcd4, Foxq1, Uqcrb, Cryl1, GM20721, Gabbr2, Timd2, Tlcd2, Mup-ps15, BC089597, Mup3, Mtarc1, Sfxn2, Cdh1, Ctnnbip1, Gpr179, Igip, Hao1, Mup9, Scp2, Cyp2d40, Ces4a, Dcn, Fabp5

Gene list: Liver Phenobarbital Resulting Tumours GSE77729 1
Study: GSE77729
